Gene list: CRCGN014_HEPG2_3H:F23
Species: Homo sapiens
Database: Harmonizome dataset Carcinogenome Chemical Perturbation Carcinogenicity Signatures
Description: monochloroacetic acid 38.8 um perturbation at 3 h in HEPG2 (Carcinogenome)
Set type: small molecule perturbation
Association: gene-small molecule perturbation associations by differential expression of gene following small molecule perturbation
Measurement: gene expression by L1000 assay

Increased expression (17):
PPARG, CGRRF1, ABHD4, UBQLN2, MAP7, AMDHD2, CHN1, RRS1, GPATCH8, SKIC8, UBR7, MBNL1, SFTPB, CD40, UFM1, SSBP2, USP6NL

Decreased expression (16):
DHRS7, HACD3, ZNF586, LDHD, CNDP2, PKIG, ARID5B, CCNB2, UBE3C, SUPV3L1, GDF15, SLC35F2, CDKN1B, FBXL12, PLEKHJ1, PRPF4
